Screen: Cell-essential genes in HCC15
Species: Homo sapiens
Database: BioGRID ORCS
Description: To identify gene hits at an FDR < 0.05, ORCS estimated FDRs for the CERES Avana dataset using customized gold-standard positive and negative sets of genes. The custom positive set included genes essential in at least 90% of cell lines in both the CERES Avana dataset (PMID:29083409) and the 10 lines included in Bertomeu et al. (PMID:29038160). The custom negative set included genes essential in zero cell lines from one of the two datasets and in <=10% of the other dataset.
Cells: HCC15 (Lung Cancer Cell Line)
Setup: Timecourse, 21 Days
Phenotype: cell proliferation
Library: Avana (CRISPRn, knockout, Cas9)
Format: Pool, negative selection
Genes scored: 17670
Analysis: CERES
Hit criterion: Score.2 (FDR) < 0.05
Study: Meyers RM (2017), PMID 29083409

Hits (1570):
TBC1D3C, RAN, EIF2S1, SNRPD1, EEF2, NCBP2, TXNL4A, PSMB3, PSMA3, RUVBL1, SPC24, PCNA, GINS1, POLR2B, SF3A1, SNRPB, ATP6V1B2, PSMB6, MAK16, RFC3, PSMD7, THAP1, DBR1, DDX49, RPL23,
COPG1, ANKLE2, VCP, DONSON, PSMB5, NCAPG, WDR82, SMU1, RPL12, SRSF2, LUC7L3, POLR2L, PHF5A, ATP6V0C, KPNB1, BUB3, PSMA7, CDC45, POLR1C, CHAF1B, MASTL, RPS20, CDC27, DDB1, FARSB,
SNRNP200, AIRIM, DAD1, GINS2, SARS1, RACK1, MCM5, ALG11, TARS1, PSMD14, SNAPC1, CDCA8, CDC16, RBM25, RPL4, CDC123, YRDC, BIRC5, NDC80, POLR2A, SNRPF, TRNT1, PSMA1, CCT3, POLR3H,
COPB2, PAFAH1B1, KIF11, RPL37, TRAIP, SEC13, UTP4, POLR2J, RRM2, VPS25, SRBD1, LSM2, RPL18, MED30, XAB2, PUF60, DYNLRB1, TBC1D3H, QARS1, NIP7, BRF2, XRCC6, SS18L2, SF3B4, CLNS1A,
NARS1, MYC, PSMA6, LONP1, ATP6V1F, PRELID1, POLR3K, ACTL6A, RPS29, CIAO3, RNGTT, HAUS1, ADSL, PRPF19, COPB1, PRPF6, DPAGT1, SRSF3, RPL27, YJU2, DNAJC17, CRNKL1, SF3A2, OSGEP, RPL8,
CCNA2, MCM7, SNRPA1, TOMM22, SNAPC3, RNPC3, CDC23, RPS9, COPA, POLR2E, RPN1, BUD31, TUBB, TRMT112, PSMD6, DHPS, FAU, SGO1, RFC2, CSTF1, AARS1, EIF3D, UTP15, RPA1, RPS11,
DHX8, AURKA, HNRNPK, MED11, SUPT6H, MCM2, GMPS, ECT2, CCT4, PRPF8, GPN1, SNRPE, SYS1, POLR3A, SRSF7, RNMT, RPL9, RPL3, CHAF1A, ERH, SF1, ESPL1, ELL, EIF3G, DTL,
THOC7, RSL24D1, SFPQ, UBL5, INTS11, AURKB, TRAPPC11, PLK1, RPL10A, LSM7, SNRPD2, ATP6V1A, NOC4L, NOP56, NAA50, RPS6, POLR3B, EIF3CL, INTS3, NUDT21, PSMG4, RBM22, RMP64, KIF18A, U2AF1,
GUK1, SNRNP35, RPL38, EXOSC8, RUVBL2, RPL14, SNW1, CDC5L, PPWD1, SEC61A1, PSMB4, KRI1, DDX56, RRP12, RPL11, RPL32, DTYMK, TSR1, ZMAT5, WEE1, MTREX, LTO1, MED6, TONSL, YARS1,
FOXD4, EIF4A1, PSMC5, WDR18, FNTB, ETF1, LRR1, POLE, EIF2B2, COPS4, EIF1AD, UBA3, YARS2, ISY1, RPL36, SNRPG, CHMP6, PCID2, CACTIN, GTF2B, HAUS5, WDR7, SBDS, NUF2, TRAPPC1,
TRRAP, GEMIN5, RAE1, SNAPC5, SAP30BP, COPS5, PRPF31, CLTC, BUB1B, PFDN2, BUD23, PMPCA, NUP43, H2BC11, TTC27, TRAPPC3, KARS1, TMED7, PSMA2, ZMAT2, TRIAP1, SAE1, GINS4, THOC5, PSMD4,
NUP93, NEDD1, PPP1R2, RPL5, PES1, SEH1L, METTL16, NEDD8, RPL24, GPN2, CCT2, LYRM4, WDR77, SDE2, POLR1A, PDCD2, MAD2L2, POLR2I, LSM3, XPO1, CDK1, CDK7, WDR43, NUS1, RPS16,
NELFB, RABGGTA, TBCB, TINF2, GGPS1, RRM1, GTF3A, GTF2E1, NOL6, PCBP1, RBM8A, PSMA5, EIF3A, RFT1, ANAPC11, TUT1, CSE1L, WDR75, DHDDS, HEATR1, MMS22L, TAF6, ZPR1, CDC7, SCAP,
DUT, XRN2, POP5, PSMD3, SNAPC2, PSMA4, HAUS6, NMD3, PCBP2, POLR3F, PELP1, USPL1, SSRP1, DDX55, PRELID3B, HDAC3, CPSF4, RAD21, TOP2A, CTCF, MED4, PPAN, MTBP, PIK3C3, RPP14,
SNRPD3, PDCD11, UBTF, ARL2, SNU13, CTDP1, ACTR10, NAA15, CHERP, NCAPH2, COPS6, SNRNP25, RABGGTB, SHQ1, ALDOA, PFN1, LETM1, H3C15, LSG1, PDAP1, U2AF2, NUP85, POLD3, ALG2, SF3B5,
PTPN23, MARS1, BCL2L1, HSPA9, CHMP7, RPL31, TIMELESS, PMF1, HNRNPC, VARS1, DNAJC9, DDX41, UFM1, WDR12, DHX37, NOP10, RPL7, POLE2, MED8, RPLP0, USP36, HNRNPH1, POLR2C, MIS18A, POLR2F,
RPS13, PLK4, UBE2N, WDR74, ISCU, EIF3I, ATP6V1G1, SF3B3, RPAP1, WARS1, PLRG1, TRAPPC8, BORA, FMC1-LUC7L2, SPOUT1, CHCHD4, RPL19, DDX47, RACGAP1, ZNHIT2, PDRG1, ALG1, MED9, SAP18, TPT1,
HYOU1, ANAPC2, CRIPTO, CENATAC, CIAO1, NOP58, POLR2D, NUP133, TIMM10, DYNC1I2, SMC2, ATP2A2, UBA2, CHEK1, FBL, DCTN6, CHMP2A, NSF, NOP2, PAK1IP1, DHX33, RPS19, UTP20, SOD1, PAM16,
RAD51, TUBGCP2, NOP14, ILF3, ST20-MTHFS, USP5, ELP6, CDK9, KIF23, NAE1, EIF5, SLC39A7, DDX23, ATP5F1E, SKA3, UBR4, PRMT1, CPSF1, MRGBP, VPS41, SRSF1, GSPT1, CARS1, PWP2, UBE2M,
CNOT3, RPS8, RPL23A, SRP72, UPF1, GRPEL1, CIAPIN1, NOC3L, CAPZB, FCF1, LSM4, EXOSC6, ZNF253, CENPN, CHD4, DCTN5, CDC20, TUBGCP3, HSPE1, LSM8, ANAPC13, SPCS3, RPS15A, PRC1, PABPN1,
EXOSC3, ATP6V0B, SUPT16H, NFS1, PPP4C, IK, COPS3, SUPT5H, PSMD13, PPA1, TAF7, SMC3, RTCB, TMA16, GTF2A2, DDX54, ATP1A1, TUBG1, GTF2E2, GAPDH, ARMC7, CUL2, INTS1, PCF11, MVK,
MCM4, SF3B1, CLP1, SYF2, ESF1, PPP1R10, OR4F4, ELOB, DYNC1H1, IMP4, PRPF38B, DDX27, TPX2, CENPW, POLR2H, IARS1, RPP21, PRIM1, EXOSC4, RPLP2, GTF2H4, AQP7, TNPO3, RPS17, CPSF2,
RPS24, RPL18A, PSMB2, ORC6, PRMT5, JAZF1, SSU72, UFD1, POLD1, NOP16, INCENP, RAD51D, RCC1, KRTAP4-2, TRAPPC5, CRCP, SMC4, CHORDC1, RPL17, PSMC3, PMPCB, SNF8, PSMD11, GMPPB, NOL9,
SRP54, RPS28, MTOR, RSL1D1, CHMP5, NCAPD3, SRP14, THOC1, NACA, EP400, RPAIN, SENP6, AFG2B, HARS1, SF3A3, HSPA5, TTI1, NVL, RPL7A, URB1, NPLOC4, ZNF830, NLE1, FAM86B1, MED17,
RANGAP1, POLR1E, IPO11, TAF1C, UTP3, YKT6, GPS1, TBCC, CWC22, CENPK, SLC7A6OS, TANGO6, SRSF11, MNAT1, CSNK2B, YJU2B, TLN1, DCTN3, GEMIN4, RPN2, TICAM2, NCBP1, RPL13, EIF2B3, ARIH1,
RPS27A, FIP1L1, ANKRD20A2P, TBCA, ATP5F1D, SNRPC, INTS9, NRBP1, POLR2G, EIF4E, UBA5, BYSL, MAD2L1, RFC5, RBM14, NOP9, HSPD1, WBP11, CCT8, EIF3B, RPL37A, TFDP1, INTS6, RPS25, TBL3,
DNM2, TRAPPC4, U2SURP, NCAPG2, PRRC2A, BMS1, DENR, INTS4, GTPBP4, POLR2K, ITGB5, PYM1, ZBTB11, BRIX1, WDHD1, XRN1, VMA22, TOPBP1, INTS5, MFAP1, C19orf53, PFDN6, METTL3, RPS12, ACTR8,
PSMG3, TFRC, EIF3E, RPS15, DNAAF10, NIFK, MAT2A, TCP1, NOL10, IPO7, SNUPN, RTF2, NAT10, ILF2, SACM1L, PELO, PSMD2, TICRR, MED22, METTL14, CEP192, SFSWAP, PPP1R11, PPP2R1A, ECD,
PLA2G10, GGTLC2, DCTN2, PHB1, AP2S1, STX5, OIP5, MRPL57, COPZ1, GINS3, SART3, ANAPC4, RPL6, BRF1, RAD9A, CDCA5, WDR55, GNL2, EIF6, RPL27A, TXN, NUTF2, ZNHIT3, TUBA1C, ALG1L1P,
PRPF38A, PSMD1, SRSF10, SMG1, AP2M1, ABCE1, DHX15, COG3, HNRNPU, ALG14, ACTR1A, BOP1, VPS33A, RCL1, DDX51, OSTC, UBE2I, SMARCB1, RPS2, ARF4, RGPD6, CDIPT, GOSR2, SART1, WDR5,
SASS6, IMP3, CUL1, POLR1B, EIF2B5, PSME1, NUP214, CCDC174, RPS18, ACTB, SNRNP70, MED1, RBM17, RTEL1, TOMM40, VPS13D, ZNF492, FBXO5, INS, ATP6V1D, MED7, WNK1, MYO1H, ZNF816-ZNF321P, COASY,
EIF5A, CDT1, RFC4, CTNNBL1, RPL35, AHCTF1, CDC42, DIS3, RBM39, EBNA1BP2, EXOSC7, EFTUD2, RPL26, PPP1R12A, MDN1, TARS2, SBNO1, RBM28, CIT, VPS18, GEMIN6, EEF1A1, POLD2, SMG6, PKM,
TIMM13, HAUS4, RNF4, PPP2CA, PRPF3, TAMM41, SMN2, NAA20, RPS14, EIF4B, FARSA, STAT5A, TSEN54, POLA2, CNIH4, PPIL2, ATR, RPA3, DOHH, NUP88, FAM133B, SF3B2, CKAP5, HMGCS1, MED28,
IPO13, SDHD, TUBGCP6, TUBGCP5, ZNG1C, CIAO2B, POLR1F, EIF4G1, CHMP3, DDX11, NRDE2, CDC6, CHTF8, AFG2A, DDX10, PSMD12, KRR1, CMPK1, RRS1, PREB, SPC25, VMA12, PPIL1, ROMO1, UBAP1,
GNL3, EPRS1, MAU2, UTP18, RPP40, RNPS1, NCAPD2, DHX36, LSM6, IFITM3, CFAP298, COX17, DCLRE1B, LARS1, ACTR2, TERF1, NDOR1, IFITM2, RBBP4, IMPDH2, EEF1B2, RBBP8, NAA25, CEP43, EIF2B1,
YBX1, DARS1, ARGFX, ELP5, LCE1C, SON, EIF4A3, TARDBP, TSEN2, TERF2, TTC4, TMEM258, RRP15, RTTN, TOP1, SNRNP27, DPH3, H2BC13, CCDC86, KIN, SUGP1, ZNG1B, HAUS3, SARNP, PI4KA,
DDX42, RPE, TBC1D3B, MRPL43, MOK, SNIP1, ABCF1, PAXBP1, EWSR1, SYMPK, URI1, CSTF3, ATP6V1E1, RBM19, TAF5, NOB1, RPS19BP1, NSA2, PPP6C, PABPC1, PSMC6, PGD, ANAPC1, SETD1A, RRN3,
LINC03124, NAF1, EXOSC2, SLU7, USP8, PTPA, C12orf56, RPL15, KANSL3, RPP30, DDOST, MTRNR2L1, TEN1, UBE2L3, KIF18B, HAUS8, RPS3A, RBBP5, MRPS21, MED26, CEP131, RBAK-RBAKDN, THOC3, RPS3, RPF1,
PPP1R8, SPDL1, ELP3, CFAP20, MRPL21, SRRM1, MRPL33, PKMYT1, LIN52, TMSB10, SMG5, ANAPC5, PFDN1, RPS23, ATP5MF, PRAMEF5, OR7A17, CMTR1, NXF1, RPSA, EFL1, NFYC, MCM3AP, ELP1, EIF3H,
DDN, NOTCH2NLA, RPTOR, ZBTB35, EEF1G, CPSF3, TSG101, RPL34, FNTA, PDCD6, ARHGEF7, UQCRH, MST1, CACNB3, PRPF4, MEPCE, STX18, KRABD5, GET3, GPN3, WBP1, RNF8, NOL12, ARCN1, BANP,
SEPHS2, FLII, ARFRP1, DNAJA1, KIF2C, NUDC, YEATS2, RIOK2, CDC37, KRTAP5-7, TBCD, RBM48, POLRMT, ZNF559, WDR3, OR1E2, TAMALIN, GTF2A1, BCLAF1, PWP1, RAB18, MRPL45, GFER, BRD4, ATF4,
GJA3, PSMB7, GEMIN7, ZNF468, FEN1, MRPL27, MRPL10, HS6ST1, THAP11, PRR5-ARHGAP8, PNN, XRCC2, CYCS, DHX16, POLR1H, PRPF40A, CDAN1, ZNF207, NUP54, EMC3, TFIP11, POLR3C, NSMCE3, TTC1, CCT5,
GTF2F2, NUP205, TP53RK, VPS16, STIMATE-MUSTN1, YY1, EIF3F, RAB7A, PIK3R4, PHAX, XPO5, DSN1, SPCS2, BANF1, ANAPC15, TOE1, MPHOSPH10, SNRNP40, MRPL4, PSMC2, EXOSC5, ACTR1B, RBX1, RPS27, HEMK2,
RPL7L1, NUP58, PHB2, NBAS, VPS28, CCT6A, KTI12, MLST8, TKT, ALYREF, RAD17, AHCY, EXOSC10, MIS18BP1, NUP62, ATP5F1B, NAPA, NPIPA1, SUGT1, KCMF1, NELFA, SKP1, FNBP4, COPE, ESS2,
TAF10, GAR1, AFG3L2, SCFD1, XRCC3, EXOC1, NUDT4, PGS1, RUMY2, OR1D2, GNB1L, SRP68, RPA2, TUBA4A, TAF8, NDUFAB1, EMC7, PRKRA, MTRNR2L8, INTS7, DNAJC8, TRIM49C, PPIL4, RPS5, MANF,
APC, GOLGA8K, COPS8, RPL41, KLHL11, HJURP, TBX3, CINP, RMI1, MCMBP, SUPV3L1, KANSL2, RIOK1, PNKP, MCM6, PPY, SRRT, CDC73, VMP1, CCNH, POLR3E, TTI2, YJEFN3, EIF3M, LPA,
PGAM1, PAF1, TRMT5, DPY19L2, FAM32A, GBF1, ICE2, HYPK, UBQLN4, OTOP1, TOMM20, ELOA3BP, EIF2S2, HLA-C, GTF3C5, SEC61G, CCNB1, TOP3A, B3GNT4, SRSF6, POLR3D, MZF1, DDX59, RBBP6, TUBGCP4,
GOLGA6L1, RNASEH2A, MED18, NFYB, AKIRIN2, SDAD1, RPL28, CTR9, YEATS4, HAPSTR1, SEM1, DDX18, FDPS, RPS21, TBC1D20, PTBP1, CENPC, SURF6, HOXC10, OR11H1, GTF2F1, KRT10, TIMM44, ERCC2, TPI1,
MVD, PYROXD1, RNF168, SUMO2, FAM25G, CEBPZ, MOCS3, PPAT, STON1-GTF2A1L, PRAMEF6, AGAP6, DMAP1, RTF1, OR2T33, MSTO1, CENPA, KCNC2, GRWD1, MARS2, AAMP, VHL, COX15, OLFML3, GCN1, EXOSC9,
OR10C1, FTSJ3, TIMM22, EEF2KMT, NUBP2, TRA2B, NRF1, YAE1, TTK, TUBB8, MZT1, CYS1, ARMC6, DBF4, LIN54, HINFP, H3C13, KLC2, SDC1, UBE2D3, FBLIM1, MYBL2, TXNL4B, SPRTN, TAF2,
NUP107, PCED1B, CDK2, SPTSSA, MRTO4, KATNB1, POP1, H2BC6, CCDC59, RPS7, ZNF676, ADRM1, ZCRB1, UBE2C, CCNL1, PFDN5, SLC38A7, TEAD4, MMS19, CHCHD2, SNAPC4, POTEG, H2AZ1, MRE11, VPS37C,
ZC3H18, RPLP1, PSMC4, NOC2L, VPS51, SUOX, SLC4A5, NRAS, STARD7, NUP98, MT2A, ACO2, TBC1D3F, SLBP, OVCA2, SCD, RHOQ, SREBF1, EIF1, CAPS, SLC35G6, RITA1, C6orf15, EIF2B4, SLC9B1,
LSM5, SETD2, NOL11, GSTT2B, HIRA, ICE1, NOP53, TSFM, 729574, RAD51C, PALM2AKAP2, EXOC5, LENG8, PTPMT1, MRPS23, P2RX4, USP17L5, MYBBP1A, SLC25A3, GALP, FRG2, ZNF33B, SPDYE1, ITGB7, SLC1A5,
UBC, PRSS50, PSMC1, LTV1, NOLC1, EPOP, CCR5, SEC62, ZNF335, MRPS18A, FAM186A, AK6, ELAC2, UTP25, TSC22D2, MTG2, UQCRFS1, TMED2, CENPP, OR4F21, ACIN1, LTB4R2, H2AX, THG1L, HMGA1,
KCTD10, ZNG1E, GATAD2A, LRRC37A3, EIF4G2, UBA52, NUCB1, SMAGP, CHMP4B, STRAP, PPARGC1B, OR5K2, TUBA1A, KAT8, SLC7A5, CRLS1, MRPL34, PPIA, AGAP5, BORCS8, USP19, H2BC4, GFM1, KLHL40, VIRMA,
NOS1AP, TAF6L, GLIPR1L1, RGP1, USE1, EXOC3, UBE2S, URB2, ACOT12, SDHC, SEC16A, TBCE, YPEL5, PMVK, GOLGA8R, RAB6A, EDC4, ACTR6, MRPL39, OR4K1, ISG20L2, GARS1, KRTAP10-9, CCDC9, RPAP3,
WDR70, HECTD1, TEX2, GLRX5, NHP2, SDHA, ORC3, RBM4, NPAT, NISCH, GMNN, SPRR2G, AKR1C1, UPF2, TNNT2, CTPS1, CDC25B, NSMCE1, INTS2, FAM120A2P, TIPRL, TOR2A, MRPL16, LST1, CYP2A13,
NPM1, NPEPPS, USP7, WDR25, SMNDC1, C9orf78, ANAPC10, PFDN4, EEFSEC, DDX24, ACD, IPO9, LRRC15, KXD1, MRPL54, CTC1, MAFF, ATP6V1H, RTRAF, MRPL14, GZMH, NMT1, CHMP1A, RPF2, TMEM230,
BTBD9, IARS2, GTF2H3, CLASRP, WBP1L, DDRGK1, CCAR1, TPM4, HNRNPR, SLC39A5, PPP2R3C, ATRIP, KMT2D, SAMM50, C1QTNF4, CENPT, CDK11A, BCAN, NME2, PAICS, NUBP1, CRACD, CYC1, CRYBB3, OGFR,
LPAR2, C16orf86, HSD17B12, PRORP, AEBP1, DCTN1, GPR68, KIF14, RARS1, GGTLC1, TSSK4, COX5A, PTK2, UQCRC1, TTF2, VPS37A, MBTPS1, CNP, CFLAR, CEP85, EPN3, DIDO1, NHLRC2, CCNK, STN1,
CHCHD1, PTCD3, SPDYE2, WDR24, PPIAL4D, ARGLU1, MRPS6, PPP1CA, SPRING1, LARP1, CDC40, SRD5A3, LCMT1, KDM8, ZFP69B, USH1G, AARS2, E2F6, SOX10, CEP97, DOCK6, ERVW-1, RFFL, TAPT1, UBR5,
GPR137, USP39, HNRNPM, RETNLB, ASS1, NFKBIE, SRP19, MIS12, MCM3, NCAPH, SUPT4H1, CLK2, ZBTB39, GSDMA, HSP90B1, SRRM4, ATP5F1A, SPTLC1, ARL4D, PSMB1, SF3B6, PPP1R7, TIPIN, GATA3, DPPA5,
HSD11B1L, EIF4EBP1, COX7C, CCT7, CCR2, PFAS, TAF4, ARHGAP23, ATP5F1C, BBLN, KRTAP19-3, DNAJC11, NCKAP1L, WDR83OS, PCDHGA7, CGB5, NKX2-5, LYPD2, RBMXL1, TRIP13
